Organism: Homo sapiens
Source: Enrichr library LINCS L1000 Chem Pert
Set type: genes differentially expressed after treatment with a drug or compound
Resource: https://clue.io/

Up-regulated or higher (124):
- AASS (aminoadipate-semialdehyde synthase)
- ABAT (4-aminobutyrate aminotransferase)
- ABCA1 (ATP binding cassette subfamily A member 1)
- ABHD2 (abhydrolase domain containing 2, acylglycerol lipase)
- ACO2 (aconitase 2)
- ADAMTS7 (ADAM metallopeptidase with thrombospondin type 1 motif 7)
- ADAMTS8 (ADAM metallopeptidase with thrombospondin type 1 motif 8)
- ADD3 (adducin 3)
- ADH5 (alcohol dehydrogenase 5 (class III), chi polypeptide)
- AKT1 (AKT serine/threonine kinase 1)
- AKT3 (AKT serine/threonine kinase 3)
- ANKRD12 (ankyrin repeat domain 12)
- APBA1 (amyloid beta precursor protein binding family A member 1)
- APMAP (adipocyte plasma membrane associated protein)
- APOE (apolipoprotein E)
- ARID1A (AT-rich interaction domain 1A)
- ARID5B (AT-rich interaction domain 5B)
- ARIH1 (ariadne RBR E3 ubiquitin protein ligase 1)
- ASIC2 (acid sensing ion channel subunit 2)
- ATP5MJ (ATP synthase membrane subunit j)
- BLCAP (BLCAP apoptosis inducing factor)
- BNC2 (basonuclin zinc finger protein 2)
- C1orf35 (chromosome 1 open reading frame 35)
- CAPN1 (calpain 1)
- CAPN10 (calpain 10)
- CASKIN2 (CASK interacting protein 2)
- CASP6 (caspase 6)
- CAV2 (caveolin 2)
- CCHCR1 (coiled-coil alpha-helical rod protein 1)
- CD55 (CD55 molecule (Cromer blood group))
- CD81 (CD81 molecule)
- CDC14B (cell division cycle 14B)
- CDHR1 (cadherin related family member 1)
- CDKN2D (cyclin dependent kinase inhibitor 2D)
- CEP68 (centrosomal protein 68)
- CEP72 (centrosomal protein 72)
- CHN2 (chimerin 2)
- CLASP2 (cytoplasmic linker associated protein 2)
- CLDN15 (claudin 15)
- CLN3 (CLN3 lysosomal/endosomal transmembrane protein, battenin)
- COL2A1 (collagen type II alpha 1 chain)
- COPZ2 (coat protein complex I subunit zeta 2)
- CPN2 (carboxypeptidase N subunit 2)
- CRYZ (crystallin zeta)
- CTF1 (cardiotrophin 1)
- CTRB2 (chymotrypsinogen B2)
- CYP51A1 (cytochrome P450 family 51 subfamily A member 1)
- DICER1 (dicer 1, ribonuclease III)
- DNAH6 (dynein axonemal heavy chain 6)
- DNAH9 (dynein axonemal heavy chain 9)
- DNMT3L (DNA methyltransferase 3 like)
- DPYSL4 (dihydropyrimidinase like 4)
- DRD1 (dopamine receptor D1)
- EDA2R (ectodysplasin A2 receptor)
- ELK4 (ETS transcription factor ELK4)
- ELP4 (elongator acetyltransferase complex subunit 4)
- EP300 (EP300 lysine acetyltransferase)
- EPS15 (epidermal growth factor receptor pathway substrate 15)
- ERGIC3 (ERGIC and golgi 3)
- ERLIN1 (ER lipid raft associated 1)
- FDFT1 (farnesyl-diphosphate farnesyltransferase 1)
- FRS2 (fibroblast growth factor receptor substrate 2)
- GNG5 (G protein subunit gamma 5)
- GRM5 (glutamate metabotropic receptor 5)
- GSTM1 (glutathione S-transferase mu 1)
- HCG4B (HLA complex group 4B)
- HEMK1 (HemK methyltransferase 1, mitochondrial release factors N(5)-glutamine)
- HSPH1 (heat shock protein family H (Hsp110) member 1)
- HTR5A (5-hydroxytryptamine receptor 5A)
- IGHM (immunoglobulin heavy constant mu)
- IQGAP1 (IQ motif containing GTPase activating protein 1)
- ITGB3 (integrin subunit beta 3)
- ITPR1 (inositol 1,4,5-trisphosphate receptor type 1)
- LINC03124 (long independently transcribed non-coding RNA 3124)
- LOC100170939
- LYRM1 (LYR motif containing 1)
- MELK (maternal embryonic leucine zipper kinase)
- NPEPL1 (aminopeptidase like 1)
- NPRL3 (NPR3 like, GATOR1 complex subunit)
- NQO2 (N-ribosyldihydronicotinamide:quinone dehydrogenase 2)
- NR0B2 (nuclear receptor subfamily 0 group B member 2)
- P2RY2 (purinergic receptor P2Y2)
- PKLR (pyruvate kinase L/R)
- PKP3 (plakophilin 3)
- PLXDC1 (plexin domain containing 1)
- PLXNA1 (plexin A1)
- PMM2 (phosphomannomutase 2)
- POLD4 (DNA polymerase delta 4, accessory subunit)
- PPP1R14B (protein phosphatase 1 regulatory inhibitor subunit 14B)
- PPP2R5D (protein phosphatase 2 regulatory subunit B'delta)
- PROS1 (protein S)
- PRX (periaxin)
- PTK2B (protein tyrosine kinase 2 beta)
- REEP4 (receptor accessory protein 4)
- RFPL2 (ret finger protein like 2)
- RGS5 (regulator of G protein signaling 5)
- RIMS2 (regulating synaptic membrane exocytosis 2)
- RNASEH2A (ribonuclease H2 subunit A)
- RPA1 (replication protein A1)
- RPAP1 (RNA polymerase II associated protein 1)
- RPL18 (ribosomal protein L18)
- RREB1 (ras responsive element binding protein 1)
- SIKE1 (suppressor of IKBKE 1)
- SKIC2 (SKI2 subunit of superkiller complex)
- SLC22A1 (solute carrier family 22 member 1)
- SLC30A10 (solute carrier family 30 member 10)
- SLC38A6 (solute carrier family 38 member 6)
- SLC3A2 (solute carrier family 3 member 2)
- SORBS3 (sorbin and SH3 domain containing 3)
- SOX11 (SRY-box transcription factor 11)
- SPAG7 (sperm associated antigen 7)
- SPINK2 (serine peptidase inhibitor Kazal type 2)
- SPPL2B (signal peptide peptidase like 2B)
- SSTR3 (somatostatin receptor 3)
- STK10 (serine/threonine kinase 10)
- SYNGR3 (synaptogyrin 3)
- TALDO1 (transaldolase 1)
- TANC2 (tetratricopeptide repeat, ankyrin repeat and coiled-coil containing 2)
- TMEM97 (transmembrane protein 97)
- TOP2A (DNA topoisomerase II alpha)
- TP53 (tumor protein p53)
- WNT7A (Wnt family member 7A)
- WSB2 (WD repeat and SOCS box containing 2)
- XBP1 (X-box binding protein 1)

Down-regulated or lower (59):
CYP2C9 NR2E3 ADAM2 CASP7 PSMG1 ZMYM2 SMNDC1 AKAP10 LSR CACNG2 PTMA ME2 GUCY1A2 CPNE3 NRG1 BCL6 ANKRD36BP2 IRF5 CLPTM1 DKC1 NR4A2 YRDC AMPD2 CBLB GNPAT
HGF EML3 TEDC2 PTPRK CHMP6 IFFO1 HFE DOT1L FOLH1 AOX1 ERBB2 ADRB2 CD226 PRDM4 AFF1 CNOT4 APBA2 KIFBP HMBS GNA11 ATP8B4 CENPC AMD1 ATP5PO PRAMEF11
C2CD2 DNM2 DICER1 CABIN1 KIT CDHR5 SPTAN1 PRKACA RFX5

Set: CPC013 VCAP 24H-st4029573-10.0
